Organism: Homo sapiens
Source: Harmonizome dataset LINCS L1000 CMAP CRISPR Knockout Consensus Signatures
Set type: gene perturbation
Association: gene-gene associations by differential expression of gene A following perturbation of gene B
Measurement: gene expression by L1000 assay

Increased expression (248):
GPX2, SERPINA1, CA12, ADM, HEPH, LGALS4, KANK1, NDRG1, PCDH9, SLC38A1, CASP10, DHRS2, DSP, LAMB1, TPD52L1, GRK5, PLK1, CDH17, ZNF395, SPINK1, CST1, GJA1, CIAO3, S100A10, AKR1C3,
LRP4, CLEC2B, RNF128, AOC1, COL5A2, GPRC5A, GCNT3, AMDHD2, E2F2, TCP1, CALB1, TPD52, MYRF, MAGEA3, S100P, KRT20, IL1R2, PGAM1, LHFPL2, FADS3, DGAT1, SCRG1, NAT1, BGN, CLIC3,
NDC80, ATP1B3, HOXB7, COMP, H1-2, PPA1, PALM, COL15A1, HSPA2, UGT8, PAN2, SCGB2A2, EPCAM, HTRA1, ANXA4, HSPA6, FNDC3B, PTGS2, VIL1, JPT2, CEACAM5, PTCH1, EIF6, SPOCK1, CAMK2N1,
PERP, ACKR3, CEMIP, AEBP1, ITGB4, MMP12, INSR, KLK10, MRPL18, WTAP, PELI1, PRPSAP1, FOXF2, ITM2C, FABP1, HK2, CLTB, FOXD1, HMGCS2, PLAAT3, ADD3, ST18, TPSAB1, SLC39A4, BTG3,
SULT1C2, POSTN, CYP3A5, UGT2B28, CDK2AP2, SERPINA5, HSF1, GPA33, REG1A, GAB2, TM4SF4, SLC12A2, DSG3, ELF3, PKP2, NRCAM, SPC25, TSPAN8, CAV1, DPEP1, TM4SF20, ISG20, KIF13B, MMP3, FZD5,
DLX5, EPS8L3, SUPV3L1, SLC7A7, TFF2, SLCO4A1, TARS1, ANXA13, DUOX2, EFNA1, TMPRSS4, EPS8L2, SCGB1D2, DOCK9, ATG3, USP3, AGAP1, DEPTOR, COL17A1, PFKP, SNAI2, DEFA5, FDX1, F2RL1, KRT14,
GBP2, FERMT1, CEP55, PDE10A, METRN, TSC2, RABEP2, SCN3A, IGFBP6, USH1C, SCD, ARL14, CAPN15, COL1A2, TGFA, FZD6, ZFC3H1, NHERF1, LACTB2, SOD1, H1-10, GRK2, AMIGO2, LRRC15, MBOAT2,
CLCN7, TMEM243, NTS, F3, SLC39A14, STC2, H2AC6, LGR4, RBM34, SLC3A1, GPR88, NID2, PRAME, CYBA, SH3TC1, KIF23, GGT1, CFD, NADSYN1, HGD, GAL3ST1, VNN1, DPP4, COL9A3, P3H2,
SYNE3, GRIA2, NELL2, ANGPT2, PWP2, NPAS2, LEF1, MAGEA12, SLC26A2, PIEZO1, PBK, C21orf91, CLIC5, GUCY2C, FTH1, ESPL1, BOP1, NAT2, HIP1R, ZBTB5, VAMP5, EMP1, MBOAT7, NOX1, HSPG2,
TWF1, IFRD2, TCTN2, SCD5, EIF3H, ANTKMT, CEACAM1, CBX1, MRPS30, CDK5RAP3, ITPK1, POU4F1, PDCD2, NCOA2, PFKFB3, GMDS, SPINK4, ARPP19, PNN, PDHX, IGFBP5, CDT1, CFTR

Decreased expression (250):
COPS7A, IFI44L, SSBP2, CYP4B1, WDR7, BEX3, AKR7A2, RPS4Y1, CD36, SELL, HNMT, ARID4A, ISG15, CLU, ATP6V1D, ARMCX1, DCLK1, XPO7, AKR1B1, RAD23B, LTF, UGCG, PEG10, LAMP3, MT1E,
IFITM3, CXCL12, TNS1, SLC5A6, IFI27, EPAS1, CTSG, IFIT1, RNASE1, BANK1, ECHDC2, RFTN1, CDH3, COG7, RAB38, ARG1, MX1, CTSH, HACD1, LAPTM5, ZNF652, CAPZB, NPY, STAT3, TUBA1A,
OXA1L, HBD, ZFP36L1, DNAJA3, TNFAIP3, LSP1, ZCCHC2, APLP2, GPR183, SMARCA1, ARMCX2, MLF1, HOPX, SLC44A4, MAGED1, TBC1D4, SLC15A2, CD59, M6PR, ATP2B4, TSPAN4, IFI6, SRPRA, PHB2, PDGFRL,
PLEKHA5, NFATC3, NAV3, POLR2L, TACSTD2, NEK7, ITGB2, TYRP1, FCMR, CHI3L2, MLPH, PLAT, TSPYL5, AMPD3, AHSP, GFOD3P, ACSL1, PRPF4, IFITM1, CPVL, OSBPL1A, DLK1, CEP15, MBL2, SELENBP1,
ENO2, ZIC1, FRY, PKIA, OAS2, FMO2, SEMA4C, LDB2, ALOX5AP, CSRP3, KRT1, DDX60, AMMECR1, TRIB2, GSAP, C1RL, DPYD, ARL6IP5, LAPTM4B, UROD, HLA-B, LRRC17, GNAS, SLC4A1, LAT2,
MAOB, SLC25A11, MLF2, C1orf115, DENND2B, DDX11, TYR, CEBPA, MYBPC1, PALMD, ANXA6, KCND3, TARP, IRF9, RTN2, ADH1B, FIS1, CNN3, G3BP2, COL4A5, GARS1, NR4A2, RSAD2, CLCN3, RAPSN,
ARHGEF6, CADPS2, A2M, NEFH, HLA-F, TMEM14B, HERC6, MS4A1, SLC25A37, OAS1, CDC20, MSMO1, CCR7, CPM, PLAGL1, AOX1, IGFBP2, SRPX, PIPOX, PLBD1, GALNT1, HAL, IARS2, GSTT1, APOC2,
MSRB2, XAF1, PHC1, PCYOX1L, ANOS1, IFITM2, RGS1, RNASE6, LORICRIN, SIDT2, PMEL, NFIB, RBM3, IGF1, SLC31A1, NIBAN1, PRDX2, LYST, PRKAR1A, CD82, SMURF2, TARBP1, FABP7, PFN2, NES,
TLR5, NR4A3, PCGF2, CD52, BBOX1, TMCC2, MAGT1, HLA-DQA1, IL7R, ALAD, SCGB1A1, RIPOR2, MPO, GPR18, CRABP1, IDS, PFN1, STOM, EPHX1, PIK3CD, TMEM131L, ZNF331, BASP1, TMOD1, TRIM38,
KLRB1, KRT2, ADAT1, LEPR, PRPS1, C1orf54, G6PD, PHLDA2, ATP8A1, PRKAR2B, RASGRP1, LRRC23, RARRES2, COCH, RUFY2, NUP58, PROM1, SPINK2, CXCL13, CCL13, BCL2A1, ZNF85, YIPF6, PKM, TPM4

Set: PPP2R5A
protein phosphatase 2, regulatory subunit B', alpha. The product of this gene belongs to the phosphatase 2A regulatory subunit B family. Protein phosphatase 2A is one of the four major Ser/Thr phosphatases, and it is implicated in the negative control of cell growth and division. It consists of a common heteromeric core enzyme, which is composed of a catalytic subunit and a constant regulatory subunit, that associates with a variety of regulatory subunits. The B regulatory subunit might modulate substrate selectivity and catalytic activity. This gene encodes an alpha isoform of the regulatory subunit B56 subfamily. Alternative transcript variants encoding distinct isoforms have been found for this gene. [provided by RefSeq, Dec 2010] (NCBI Entrez Gene Database, 5525)
Link: https://ncbi.nlm.nih.gov/gene/5525
